PSMD10
Homo sapiens, CM4AI KOLF21J CRISPRi Gene Perturbation Atlas, Harmonizome

Up-regulated genes (262):
INSIG1, LILRB3, MRPS11, ZNF84, TMPRSS3, AKR7A3, OAS3, FAM133B, OXGR1, TCL1B, SPAG6, SNX31, TCERG1L, CCR3, SERPINA5, CEBPA, COX6A2, LHFPL3, EPX, IGFBP5, USP39, ACADSB, GOLGA6L4, SPIB, TAS2R10,
CYP2E1, NTSR1, ENPP6, IL17C, OPRL1, SAMD11, SIRPD, HTR3D, MDN1, TMEM225B, TAF9B, NEXMIF, CERKL, MUC16, APOBEC4, GANAB, PTPN22, RTBDN, OR9Q1, PCDHA4, MTMR11, KCNF1, MSANTD1, ARSF, SLC6A18,
LRRC46, RASL10A, MORN5, TECPR2, KRT86, CTSW, CPLANE2, AZU1, SNX1, TBL2, KCNK15, SERPINI2, GREM1, MLIP, VEGFD, EDN3, PRDM1, SNX19, ZNF843, RAC2, IZUMO3, TTC9B, NKX1-2, WDR64, GOLGA8R,
STEAP4, SLC22A11, SHCBP1L, TEKTL1, CRYBA4, OLIG1, SPATC1, DYDC1, FNDC9, KLK14, MYL5, SCNN1B, ZNF683, RDH16, NLRP14, LRRC10B, GBP6, IHO1, PCDHB10, DBH, SLC39A5, SIX2, PTGDS, IL9R, AKAIN1,
CACNG3, GSC2, TMEM229A, ST7L, F2, SCG2, ILDR1, GOLGA8B, ADAMTSL2, BCL2A1, CENPB, PDE6C, NOXRED1, OR2AT4, GGN, AOC1, LGALS9, H3C8, ATP6V1G2, C1orf202, DKK1, IL17REL, ANO3, ADGRB3, SHC4,
PLEK2, H4C14, ELAVL1, KHDRBS3, AVP, TPRX1, RGCC, ZC3H11D, DDC, ARHGAP30, ZNF559, SPINK4, TMEM40, TMEM132C, CD300LG, CPO, SLCO1B1, LTBP2, MIA, CIMIP1, NT5C1A, SLC28A1, APOH, PNMA8C, MAP3K7CL,
GTF2F2, APOL6, P2RX2, SCN10A, GOLGA6D, CSF1, TTC36, CSAG3, ATL2, DEDD2, MAGEA4, GABRA4, ITGB1BP2, TRPV6, TMPRSS4, KIF4B, SLC25A34, CARNS1, TRIM73, ARL11, C1orf87, GPR37L1, PSKH2, GLIPR1L2, OR52N4,
PADI3, UPK3B, SERPINA6, PRH2, THEMIS, ARFRP1, PAH, WDR93, CYGB, NOX3, BEST1, TMEM87A, FXYD3, FXYD2, MESP1, IL11RA, HS3ST6, IFT70B, CATSPERT, MUSTN1, HIC1, CIB4, TRIM72, TLX3, RSPH4A,
ITGAM, ROBO4, OC90, CLIC2, BSND, OR56B2, HNF1A, TMIGD2, PCDHGB7, ZMYM4, PABPC4L, ALOX12B, RBM6, HMX2, NRG2, WNT9A, RECQL4, GYPE, LAMP5, AMBP, ETV3L, TMEM176B, SLC6A13, THPO, HPGD,
TUBA3E, ZNF616, ITGA11, BCL2L15, SFRP5, MYOZ2, IQCN, NPAS4, RORC, ARPC1A, FBXO30, LRRIQ4, KCNJ11, DUOXA1, PROCA1, SCN1A, CLEC2A, ADAP1, NPIPB4, VPREB3, TRAF7, CCDC9B, MUSK, MPO, SLC6A1,
TMEM179, DCLK2, RUNX3, NDST4, SPAG4, LMNA, FGF9, CER1, UMODL1, ABRA, SEC61B, MED27
